Set: BRD-K14200658_-666_MCF7_6.0_h_10.0_um
Species: Homo sapiens
Database: Harmonizome dataset LINCS L1000 CMAP Signatures of Differentially Expressed Genes for Small Molecules
Set type: small molecule perturbation
Association: gene-small molecule associations by differential expression of gene following small molecule perturbation
Measurement: gene expression by L1000 assay

Increased expression (29):
1060P11.3, ALDOC, BEX1, BTG2, CDKN1A, COL9A3, CRIP1, DDIT4, DHCR7, FADS1, GREM1, HMGCS1, ILK, ITPR3, MAB21L2, MAN1A1, MINDY1, NEBL, PLEKHB1, PNKP, S100A14, SCD, SEL1L3, SMOX, TNFAIP2,
TRIL, TXNIP, UCP2, VAT1

Decreased expression (30):
- ATF5 (activating transcription factor 5)
- ADGRL2 (adhesion G protein-coupled receptor L2)
- KCTD12 (potassium channel tetramerization domain containing 12)
- TOR1A (torsin family 1 member A)
- TBX2 (T-box transcription factor 2)
- LYZ (lysozyme)
- CTPS1 (CTP synthase 1)
- NEFH (neurofilament heavy chain)
- TLE1 (TLE family member 1, transcriptional corepressor)
- MECOM (MDS1 and EVI1 complex locus)
- KEAP1 (kelch like ECH associated protein 1)
- WT1 (WT1 transcription factor)
- RSL1D1 (ribosomal L1 domain containing 1)
- DERL1 (derlin 1)
- MMP12 (matrix metallopeptidase 12)
- PPP2R3C (protein phosphatase 2 regulatory subunit B''gamma)
- NR2F2 (nuclear receptor subfamily 2 group F member 2)
- ID4 (inhibitor of DNA binding 4)
- TSEN2 (tRNA splicing endonuclease subunit 2)
- P3H2 (prolyl 3-hydroxylase 2)
- GRWD1 (glutamate rich WD repeat containing 1)
- TWIST1 (twist family bHLH transcription factor 1)
- SRGN (serglycin)
- S100A8 (S100 calcium binding protein A8)
- RAD51C (RAD51 paralog C)
- UTP14A (UTP14A small subunit processome component)
- GSAP (gamma-secretase activating protein)
- TGFBR3 (transforming growth factor beta receptor 3)
- IRS2 (insulin receptor substrate 2)
- TBC1D31 (TBC1 domain family member 31)
